Organism: Homo sapiens
Source: Harmonizome dataset Carcinogenome Chemical Perturbation Carcinogenicity Signatures
Set type: small molecule perturbation
Association: gene-small molecule perturbation associations by differential expression of gene following small molecule perturbation
Measurement: gene expression by L1000 assay

Increased expression (15):
ST3GAL5, CXCL2, SOX2, SESN1, CCL2, AGR2, FBXL12, GET1, DHRS2, BTK, TCFL5, CXCL3, CCNF, NCAPG2, GNG12

Decreased expression (16):
BASP1, BAG3, DERA, SLC7A5, TRAPPC3, TUBB6, OXA1L, TIMP1, MRPS15, TM9SF3, CSK, TIPARP, TIMM17B, MDFI, ZMYM6, ACAA1

Set: CRCGN016_MCF10A.WT.HP_24H:E15
g-butyrolactone 10.99 um perturbation at 24 h in MCF10A.WT.HP (Carcinogenome)
